Organism: Homo sapiens
Source: Harmonizome dataset LINCS L1000 CMAP Chemical Perturbation Consensus Signatures
Set type: small molecule perturbation
Association: gene-small molecule associations by differential expression of gene following small molecule perturbation
Measurement: gene expression by L1000 assay

Increased expression (218):
ILK, MYL9, MAP7D3, KCNQ1, MRPL4, PITX1, CCDC85B, ARMCX4, ANXA6, PFDN6, RND2, LILRA4, NCKAP1L, CNN1, RAB5C, EPCIP, MT3, SNRNP25, GADD45GIP1, ACTG2, TAGLN, HAMP, BCL11A, ADRA2B, ID3,
PRDM16, TREM2, ETHE1, STMN2, SSBP3, BORCS8, ZNF85, PBX3, LRRN3, DBP, CYBA, WDR70, SNTA1, OSM, PSMB3, SYP, NDUFS7, LAG3, EIPR1, ANGPT1, TAF10, BAHCC1, NFIX, ANKRD36, APOC2,
S100A14, GNAO1, SAC3D1, RNASEH2A, SPEG, SLC52A1, ANAPC15, DDX49, RASGRP2, C19orf53, GSTM1, ART1, KIF5C, TPM4, COPE, SZRD1, NDUFS8, RNF121, ETV2, GAST, ATP8B2, ACAP1, PDE8B, NDUFA7, KLK15,
HOXC8, CD82, CALB2, DEXI, MRAS, BIN2, CEBPA, MRPS12, UBAC1, ARMC6, IFI30, HIF3A, DCXR, MAPKAP1, ZNF669, LY6D, SURF2, RNASE6, PLPPR3, PEX16, WASF1, INA, PLAAT2, BMPR1B, DES,
UBE2M, SLC2A4RG, ACTA2, CA7, SASH3, HIGD2A, BANF1, IGLL1, STX10, CAPZB, AKIP1, MGAT4A, GPR37L1, LAMTOR2, TADA3, SERPINB8, SELENOW, LAIR1, GABRB1, FAU, C1QA, SLC7A10, USF2, MTA2, MEP1B,
IGSF6, KCNMB1, HAND1, ABCB8, PIP4K2B, AKT2, MSRB2, PIBF1, HES2, RAB3IL1, CA14, AQP4, MRPL23, RAC3, GATD3, PPP6R3, RUVBL2, WNT16, PPP4C, DLST, MAPK10, LLGL1, POLR2F, PAFAH1B3, PYY,
SLC27A5, LINC00339, CDKAL1, TAAR3P, GZMM, AK1, ADRB1, HDAC2, CPAP, THRAP3, HOXA6, MS4A6A, HSD17B6, KIAA0586, ZNF253, DSCC1, DNAJC7, AAMDC, TP53, SLC1A1, EDF1, LSM12, PYCARD, ZDHHC24, ZNF576,
RGS9, RUVBL1, KRT24, POMT1, LYL1, RHOBTB3, TDRD1, GTF2A1, ORC3, KCNQ3, ACTL6B, LMOD1, CREB3, TPX2, VASP, C11orf16, PRPS1, ARHGDIA, ASTN2, KRT20, PTPRT, TEX13A, CYB5A, HNRNPC, IGBP1,
CDK6, KAZN, SIPA1L3, B4GALT7, MYO15A, APOBEC3G, SLC4A4, ARMC7, MPO, ITGA8, PPP1R14B, GPX1, ATOH1, MRPL12, MBD3, GFAP, FOXP3, ASMT

Decreased expression (203):
GTPBP2, ARHGEF2, PER2, SP2, TNFRSF10B, DNAJB12, PANK2, BHLHE40, AACS, COL14A1, TMEM39A, SECISBP2, ADGRG2, JMJD1C, MAD2L1BP, SLC20A1, PRRC2C, SECISBP2L, EBLN2, RUFY2, DPP8, IL1R1, GRB10, CDK17, DUSP6,
PI4K2A, HNRNPDL, CREBBP, CREB5, VPS54, USP53, DMTF1, LIF, TSC22D2, GAS7, PIGG, COL2A1, TTC17, CUX1, CAMTA2, HIVEP1, XPNPEP1, PHLDA1, FAM186A, NPY5R, GATAD1, USP4, GOLGB1, UGT8, TFAP2C,
AKAP8, CARD10, EGR3, IGF2R, EP300, SMIM14, WWP1, LPGAT1, CYB5R2, HOMER1, FOSL1, STAG1, FGF13, BACH1, AGO2, SEMA3A, EGR2, MAU2, PHLDA2, MNT, IGF1, KLF10, FBXW7, ADAMTS9, LY6G6C,
PTGS2, RASAL2, GAREM1, DYNC1LI1, RNF111, BTN1A1, INHBE, NDE1, MARF1, MAFG, TRIM38, ANK3, SLTM, BAZ2B, IL5RA, VEGFD, FOXJ3, TRIB1, OLFML2B, LAMC2, LONP2, TUT7, ADCY1, ATXN2, TFPI,
SRSF4, XBP1, ERBB3, TM4SF1, NFYC, SLC38A7, NOTCH2NLA, ELF5, KCNK1, SPG11, KERA, LRP12, TTI1, TRIM27, GUSB, NAB1, FNBP4, CCN4, ETV5, SLCO5A1, MON2, MAST4, TJAP1, ADO, SLC7A11,
SPRY1, TNN, SLC12A7, DNAJC2, PITPNA, LGALS14, PELI1, LCMT2, COL5A2, ABCA5, WDR45, RHBDF1, MOCOS, QTRT2, TMX4, TRIM26, PRDM10, RHOQ, LRCH3, ENTPD4, SMARCC2, UBR4, PHIP, ACVR1, IER5,
SEMA3C, YIPF3, DUSP5, SLC35G2, VPS39, ARID5B, AIPL1, ACSL3, SYT1, HEY2, SLC24A1, STAG2, TRIB3, LRP4, VCPKMT, CTSL, LINC00667, DDX5, ANXA13, USP6NL, COBL, KCTD9, TPBG, BTN2A1, FSCN1,
FBXO22, PIEZO2, USP3, ZC3H11A, UPF3B, BAIAP2L2, NR3C1, EEF1A1, SLCO3A1, APOD, CRYBG3, C2orf42, CD36, NRBF2, ABCC2, DHX15, RAB17, PXDC1, ZNF3, CMAS, CSGALNACT2, MEX3C, KBTBD2, IRS1, RAPGEF2,
RERE, PGRMC2, ODR4

Set: BRD-K87385385
